Organism: Homo sapiens
Source: Enrichr library L1000 Kinase and GPCR Perturbations
Set type: genes differentially expressed after knockdown, knockout, mutation or overexpression of the named gene
Resource: https://clue.io/

Up-regulated or higher (300):
AATF, ABCD1, ABHD6, ACBD4, ADGRB1, AKR7A3, ALK, AMACR, AMBN, ANOS1, APOE, APOOL, ARMCX5, ART3, ATP12A, ATP6V1B1, ATR, BCAT1, BCL2L2, BCLAF1, BFSP1, BMP10, BMP8A, BRD9, BRF2,
BTG3, C1orf21, CA5BP1, CACNA1B, CADM3, CASP2, CATSPERG, CC2D2B, CCDC30, CCDC88C, CCL27, CCPG1, CD209, CDC14A, CEBPD, CEBPZ, CEP41, CEP70, CHRNB4, CHST15, CLCN2, CLCN4, CNIH3, CPA1, CPLANE1,
CPVL, CRHR2, CSRP1, CTAGE9, CTNNA1, CYP11A1, CYSLTR2, DAO, DDA1, DDX28, DISC1, DKFZP434A062, DLEC1, DLK2, DLL3, DNAJA4, DNAJB4, DNAJB5, DNAJC6, E2F2, ECE1, EFNA2, EFR3B, EIF2B5, ELK1,
EMX1, ENOPH1, EPS15L1, ERF, EXOC5, FAM106A, FAM182A, FBXL8, FLJ42627, FNDC3B, FOXD3, FOXE3, FOXN3-AS2, FZD7, GABRB2, GABRQ, GEMIN7, GHRH, GJA5, GJC2, GLRA2, GNG13, GPC1, GPR173, GPR45,
GPR68, GPX2, GRB10, GRIN2A, GRP, GSC2, GTF2A1, GTPBP2, H1-5, H2BC12L, HCG26, HDAC11, HOXC8, HR44, HS6ST1, HSP90B1, HUNK, IBTK, ID4, IDS, IFI44L, ING1, IRF5, ITGA3, KCNC3,
KCNH1, KCNJ5, KIAA0319L, KIAA0485, KLHL22, KLHL4, KMT2D, KRT76, KRTAP1-3, LAMTOR5, LCMT1, LGALS14, LINC01565, LLGL2, LOC100130331, LOC100505870, LOC100506469, LOC100507619, LOC92249, LUZP4, LYPLA1, LYVE1, LZTS1, MAFG, MAN2A2,
MAP3K13, MAPRE3, MCHR1, MCTP2, METTL5, MGAT5, MGC4859, MIP, MISP, MMP24, MMP27, MOGAT2, MRPS10, MYL12B, MYO7B, MYO9B, NCR1, NDUFAF5, NDUFV2, NEU2, NKX6-1, NMT1, NPAS2, NR5A1, NRG1,
NTN3, NUP58, OPN1SW, OR5I1, OR7C1, OTOF, P2RX2, PAK4, PAK5, PAPPA2, PCYT2, PDPK1, PDSS2, PFKFB1, PHEX, PIGQ, PLEKHA8P1, PLPPR4, PMM1, POLR2A, POU2F1, POU3F3, PPP4R4, PPP5C, PRAMEF12,
PRB4, PRDM10, PRLH, PROP1, PRR14L, PSMD5, PTMS, PTPRT, PUM1, RABGGTB, RASGRF1, RASL10A, RBM12B-AS1, RBPJL, RCVRN, REG1CP, REPS1, RER1, RERE, RETREG1, RFX1, RGR, RMI1, RNF40, ROS1,
RPIA, RPL7, RPL8, RPS12, RPS4X, RSPH6A, S1PR2, SAMHD1, SCN2B, SEMA6A, SLC19A2, SLC1A4, SLC1A7, SLC24A1, SLC25A14, SLC4A5, SLC6A4, SLC9A3, SMAD2, SMIM2, SNAI1, SNTG2, SPAG11A, SPAG6, SPART,
SPEF1, SSX7, ST7L, ST8SIA3, SUGP2, SUPT7L, SYT12, TACR2, TBC1D30, TEF, TFDP2, THRA, TIMM50, TK2, TMEM123, TMEM212, TMEM238L, TNP2, TRBV10-2, TRDV3, TRMT9B, TRPC3, TRPC4AP, TSC22D3, TSPAN2,
TTPAL, TXNRD3, U2SURP, UBE2W, ULK1, UMOD, UNC93A, UROD, UTP14A, UTS2, VENTX, VPS53, VSTM4, VWA7, VWA8, WSCD2, WWC3, YIPF4, ZBTB7B, ZNF226, ZNF480, ZNF484, ZNF692, ZNF816, ZNHIT6

Down-regulated or lower (300):
ACOT11, ADGRD2, ADM2, ADORA1, AFF2, AK5, AKAP4, ALDH7A1, ALKBH4, APEX2, APOBEC2, APOBEC3G, APOL3, ARHGAP35, ARHGEF17, ARID4B, ARL6IP4, ARMC7, ASAP2, ASL, ASPM, ATG4B, ATP2C1, ATP6V1D, ATRN,
ATXN3, ATXN3L, BCL7C, BMP2K, BOP1, C13ORF41, C2CD5, CACNG4, CACNG5, CALCR, CALR, CANT1, CBX2, CCDC121, CCDC69, CCDC71, CDK3, CDK4, CEBPE, CEP76, CHUK, CNGB1, CNPY2, COG2, COLQ,
COPG1, COPS7B, CPEB3, CPSF1, CRNN, CRYGB, CTC1, CUX2, CYP2C19, DCAF1, DCLK2, DDX39A, DENND3, DES, DLEU1, DPF1, DTYMK, E2F4, EDDM3A, EFEMP2, EFNA3, EIF2B1, EIF4EBP2, EIF5, ELL2,
ELSPBP1, ENDOU, ERLIN1, ETV2, EXOC6B, EXOG, EXOSC9, F12, F13B, FAM13C, FCN2, FEM1B, FGF23, FGF6, FGFR1, FKBP2, FLJ11710, FNTA, FTCD, FZR1, GGH, GIGYF2, GLP1R, GNAT1, GPSM3,
GRAP2, GRN, GSDMD, GSN-AS1, H4C6, HACD3, HAPLN2, HCFC1, HDAC4, HGH1, HMGA1, HMGA2, HMGXB3, HOXD11, HOXD9, HR, ICMT, INTS15, INTS5, IRF4, ISOC1, ITGA5, JMJD4, JRK, KATNB1,
KCNQ1DN, KERA, KIAA0087, KIF15, KIF20B, KIR2DS2, KIR2DS5, KIR3DL1, KLRA1P, KLRF1, KNG1, KRT1, KRT83, KRT84, KRTAP4-7, KSR1, LEMD3, LEP, LGALS13, LIMS2, LINC02249, LIPC, LPA, LRRC14, LSG1,
LSM3, LSM7, LSR, LTBR, LZTR1, MAGED1, MANEA, MASP1, MCM3AP, MED13L, MED16, METAP1, MGAT4B, MOBP, MORN1, MRPS11, MRPS15, MSL2, MYO1C, NAA15, NCAPH2, NCKIPSD, NCLN, NCOR1, NDUFS7,
NFKB1, NFKB2, NFKBIA, NHERF4, NIN, NIPSNAP3B, NOC2L, NOP16, NOS1, NPY2R, NRAP, OAZ1, ODC1, OGG1, OR7E156P, OSBP2, PAOX, PAX3, PBRM1, PCDHGA3, PHF11, PHOX2A, PIGH, PIN1, PINK1,
PLA2G5, POLD2, POLDIP2, POLG2, POLRMT, PON1, POU6F1, PRKACA, PRKAG2, PRO2012, PROZ, PRR7, PRRG2, PTGER4, PTOV1, PUF60, PYHIN1, RAB40B, RAD9A, RBMY2FP, RFXAP, RIF1, RMND5B, RNF10, RNF103,
RNF13, RPL32, RPLP0, RPP30, RTEL1, S100A4, S100G, SAR1A, SCN11A, SCRIB, SEC24A, SELPLG, SFSWAP, SIL1, SIPA1, SLC35B1, SLC8B1, SMIM14, SNX29, SOX30, SP140L, SPG21, SPIB, SPRED2, SPRING1,
SRSF3, SSTR5, STEEP1, STMN1, STUB1, STX17, STYK1, SULT4A1, SYDE1, TADA3, TBC1D10B, TBC1D29P, TCF3, TCL6, TEDAR, TFR2, TMED1, TMED10, TMEM106C, TMEM121, TMEM151B, TMPRSS4, TOP3A, TP53AIP1, TPRA1,
TRAPPC8, TRIM26, TRIM48, TRMT44, TRPA1, TSSC4, TTC23, TWF2, TXNL4A, UBR4, UGGT1, VPS51, WAS, WIPF2, WNT8B, WRAP53, XKR8, XPA, YJU2, YTHDF3, ZDHHC18, ZDHHC3, ZFHX2, ZFP64, ZNF282

Gene list: TAAR8 knockdown 96h MCF7
